# CPC008 HEPG2 6H-ncgc00184891-01-10.0

Organism: Homo sapiens
Source: Enrichr library LINCS L1000 Chem Pert
Set type: genes differentially expressed after treatment with a drug or compound
Resource: https://clue.io/

Up-regulated or higher (47):
ARAP2, COLGALT2, LAP3, BMP10, ARIH1, INPP5D, CLDN15, ATP2B1, CCR9, WASHC3, JPT2, UTP14A, FERMT2, APEH, SLC5A6, ARHGAP28, CYP51A1, APBA1, DPYSL3, ACSBG1, ADRA2A, ACSF2, TNK2, ELK4, CENPM,
BAHCC1, STK10, ALPL, CARMIL1, ADRA2B, ASB4, SLC14A2, C1orf35, CHD3, ABCA4, DECR2, AASS, COL10A1, CDH3, ADH5, CBLL1, FAM149B1, FADS1, CPN2, BHLHE40, CEP97, DSP

Down-regulated or lower (37):
AAGAB, AAK1, AKR1C1, AP2S1, BRD3OS, BSPRY, CDC14B, CDC42, CDK16, CEACAM7, CENPC, DNTTIP2, DPF2, EIF4B, EML3, EPS8, ERG, GINS3, GNPDA1, GP2, HFE, HSPH1, ID4, IGHM, KEAP1,
KRT31, KRTAP9-9, LETM1, MELK, NPBWR2, NPRL3, NRG1, OGDH, PGRMC1, PMP22, SEC61A2, TGFBR2
